Set: MSN
Species: Homo sapiens
Database: Harmonizome dataset CM4AI KOLF21J CRISPRi Gene Perturbation Atlas
Description: moesin. Moesin (for membrane-organizing extension spike protein) is a member of the ERM family which includes ezrin and radixin. ERM proteins appear to function as cross-linkers between plasma membranes and actin-based cytoskeletons. Moesin is localized to filopodia and other membranous protrusions that are important for cell-cell recognition and signaling and for cell movement. [provided by RefSeq, Jul 2008] (NCBI Entrez Gene Database, 4478)
Set type: gene perturbation
Association: gene-gene perturbation associations by differential expression of gene A following perturbation of gene B
Measurement: gene expression by RNA-seq

Increased expression (232):
CCDC152, SH2D7, MPPED1, EPHA10, ASIC3, EPHA5, PDE7B, GATA4, RIBC1, SHISA8, ZEB2, SLC5A9, DDX43, F5, BTNL8, LRRTM2, MSX2, NANOS3, A1CF, CD300LF, NBPF20, PMP2, LOC124902436, GAD1, LRRC10B,
ST8SIA4, GYS2, S100A7, FAM180B, CYP2E1, APOBR, CD14, NPIPA8, HTR6, SLC6A4, SIGLECL1, DLL4, GNG13, MS4A4E, KCNE2, LONRF3, SLC5A1, RGPD3, UBA7, MUC1, GPR22, GABRA4, C11orf87, SLC30A2, FOLR3,
NRROS, DMRTC1B, LYVE1, TRPV5, C1orf146, HBA1, CDKN2B, LCN12, AZGP1, TMEM151A, ADH1A, MYOM2, LOC107986837, AJM1, PLPP4, PLAAT2, STYXL2, PTH1R, VN1R1, RHCG, C20orf202, OR1C1, CPLANE2, MPIG6B, TMEM273,
SMIM39, SPMIP1, LOC114841035, CIMAP1B, MDFIC2, CTXND1, ZNG1F, H2AC19, SEPTIN12, MAP1LC3C, GATA1, PRDM7, TMEM235, TNFRSF17, TUBA3D, RHOXF2, PCDHB14, P2RY4, PIGZ, TMPRSS11A, AGTR1, IL5, MIP, TBX3, MOV10L1,
ROPN1, OR2D3, SBSN, CDKN2A, CCR3, PIWIL1, PRR18, TBX5, LILRA2, CARNS1, NOX1, CBX8, ENTPD3, DRD5, DSC1, TEKT2, KLK6, CHIT1, ANKRD63, S100A14, KLHL6, ABCA10, MC5R, CMTM5, MIA3,
APLNR, MRLN, EFCAB8, ADAM2, ITGB3, NT5DC4, SCNN1D, OPALIN, MEPE, GBX1, TEX29, ZNF831, LRRC24, UPK1A, ART1, GPRC6A, IL27, PCDHAC2, BRDT, B4GALNT1, CTRB1, CLEC1A, NYX, LGALS12, NKX6-2,
GPR150, ITGAL, ACTR3C, BTBD19, ETV7, ADH6, UBE2NL, KLLN, IRX4, MMP12, PLA2G1B, ITIH6, SHISA3, KCNA2, FXYD2, PCDHGA12, ANPEP, NLRP3, ACOT12, LCP2, CD22, GALNT14, LRRC63, NFE2, TMCO5A,
PF4V1, PITX3, ANGPTL3, ANKRD30A, ANXA1, CD46, ZNF547, SMIM24, MAMSTR, VPS18, RBM12B, TMEM97, NDUFB10, LRRC3, CCDC134, HAUS8, PSMD11, TMEM42, CPNE9, MRPS34, CPT2, S1PR1, PLPPR4, ZNF839, GOLGA8B,
WDR89, EGR1, MBD2, LSM8, ANTKMT, XRCC3, AAR2, TINAGL1, HMCN1, B4GALT1, BANF1, SIAE, SNX27, G6PD, LTBP3, NCOR1, AVL9, RPS14, GPHRA, SEH1L, PDCL2, OR10A2, SLC5A2, REM2, LRRC66,
SERPINB4, RPL11, VWC2L, CCDC73, NUMA1, SLC27A2, MORN2

Decreased expression (106):
- KRTDAP (keratinocyte differentiation associated protein)
- DNAH2 (dynein axonemal heavy chain 2)
- CLDN23 (claudin 23)
- KCND1 (potassium voltage-gated channel subfamily D member 1)
- BMP8B (bone morphogenetic protein 8b)
- SLC22A9 (solute carrier family 22 member 9)
- LOC105378220
- MYO16 (myosin XVI)
- RASGRF1 (Ras protein specific guanine nucleotide releasing factor 1)
- NPIPA6 (nuclear pore complex interacting protein family, member A6)
- CD226 (CD226 molecule)
- IL17D (interleukin 17D)
- ZNF165 (zinc finger protein 165)
- NLRP10 (NLR family pyrin domain containing 10)
- CD8B (CD8 subunit beta)
- PLGLB1 (plasminogen like B1)
- BMP2 (bone morphogenetic protein 2)
- CRYGB (crystallin gamma B)
- LRRC61 (leucine rich repeat containing 61)
- H2BC13 (H2B clustered histone 13)
- BGN (biglycan)
- WNT16 (Wnt family member 16)
- AP1G2 (adaptor related protein complex 1 subunit gamma 2)
- OAF (out at first homolog)
- ACTL8 (actin like 8)
- KLHL34 (kelch like family member 34)
- SPATA31H1 (SPATA31 subfamily H member 1)
- SLC23A3 (solute carrier family 23 member 3)
- SLC39A4 (solute carrier family 39 member 4)
- SYNDIG1L (synapse differentiation inducing 1 like)
- BATF2 (basic leucine zipper ATF-like transcription factor 2)
- GNG8 (G protein subunit gamma 8)
- CTSL (cathepsin L)
- EFCAB9 (EF-hand calcium binding domain 9)
- IL40 (interleukin 40)
- KLHL1 (kelch like family member 1)
- CCDC158 (coiled-coil domain containing 158)
- C2CD4B (C2 calcium dependent domain containing 4B)
- CD200R1 (CD200 receptor 1)
- RPA4 (replication protein A4)
- BEAN1 (brain expressed associated with NEDD4 1)
- CHST2 (carbohydrate sulfotransferase 2)
- ALDH3B1 (aldehyde dehydrogenase 3 family member B1)
- ADCY4 (adenylate cyclase 4)
- GABRR2 (gamma-aminobutyric acid type A receptor subunit rho2)
- ACSBG2 (acyl-CoA synthetase bubblegum family member 2)
- ST3GAL4 (ST3 beta-galactoside alpha-2,3-sialyltransferase 4)
- CCDC85A (coiled-coil domain containing 85A)
- GRM1 (glutamate metabotropic receptor 1)
- CDH2 (cadherin 2)
- NAA16 (N-alpha-acetyltransferase 16, NatA auxiliary subunit)
- NBPF19 (NBPF member 19)
- TRAP1 (TNF receptor associated protein 1)
- RNF8 (ring finger protein 8)
- PCDHGB7 (protocadherin gamma subfamily B, 7)
- ABCB10 (ATP binding cassette subfamily B member 10)
- EMX1 (empty spiracles homeobox 1)
- PFKL (phosphofructokinase, liver type)
- TMSB15C (thymosin beta 15C)
- ARSA (arylsulfatase A)
- SEC31A (SEC31 homolog A, COPII component)
- FBXO4 (F-box protein 4)
- CFAP126 (cilia and flagella associated protein 126)
- ADAMTS20 (ADAM metallopeptidase with thrombospondin type 1 motif 20)
- HTRA2 (HtrA serine peptidase 2)
- KMT5B (lysine methyltransferase 5B)
- MBOAT7 (membrane bound acylglycerophosphatidylinositol O-acyltransferase MBOAT7)
- MSN (moesin)
- MAPK8IP3 (mitogen-activated protein kinase 8 interacting protein 3)
- CNIH2 (cornichon family AMPA receptor auxiliary protein 2)
- NECAB1 (N-terminal EF-hand calcium binding protein 1)
- SMIM3 (small integral membrane protein 3)
- TBC1D8B (TBC1 domain family member 8B)
- SOWAHD (sosondowah ankyrin repeat domain family member D)
- HHAT (hedgehog acyltransferase)
- DHX40 (DEAH-box helicase 40)
- ZNF675 (zinc finger protein 675)
- C2 (complement C2)
- CDK17 (cyclin dependent kinase 17)
- TLN1 (talin 1)
- CGREF1 (cell growth regulator with EF-hand domain 1)
- CNOT4 (CCR4-NOT transcription complex subunit 4)
- POLD2 (DNA polymerase delta 2, accessory subunit)
- OR56A1 (olfactory receptor family 56 subfamily A member 1)
- COX20 (cytochrome c oxidase assembly factor COX20)
- NOXRED1 (NADP dependent oxidoreductase domain containing 1)
- OXCT2 (3-oxoacid CoA-transferase 2)
- F13A1 (coagulation factor XIII A chain)
- FBXO32 (F-box protein 32)
- PROK2 (prokineticin 2)
- LIX1L (limb and CNS expressed 1 like)
- CFAP44 (cilia and flagella associated protein 44)
- TMEM278 (transmembrane protein 278)
- TAP2 (transporter 2, ATP binding cassette subfamily B member)
- PEG10 (paternally expressed 10)
- LTN1 (listerin E3 ubiquitin protein ligase 1)
- ALG2 (ALG2 alpha-1,3/1,6-mannosyltransferase)
- SPEG (striated muscle enriched protein kinase)
- NDST3 (N-deacetylase and N-sulfotransferase 3)
- PTBP1 (polypyrimidine tract binding protein 1)
- FBXW9 (F-box and WD repeat domain containing 9)
- CACNA2D3 (calcium voltage-gated channel auxiliary subunit alpha2delta 3)
- ACP6 (acid phosphatase 6, lysophosphatidic)
- REL (REL proto-oncogene, NF-kB subunit)
- JTB (jumping translocation breakpoint)
- C1RL (complement C1r subcomponent like)
